# NFS1

Organism: Homo sapiens
Source: Harmonizome dataset LINCS L1000 CMAP CRISPR Knockout Consensus Signatures
Set type: gene perturbation
Association: gene-gene associations by differential expression of gene A following perturbation of gene B
Measurement: gene expression by L1000 assay

NFS1 cysteine desulfurase. Iron-sulfur clusters are required for the function of many cellular enzymes. The proteins encoded by this gene supply inorganic sulfur to these clusters by removing the sulfur from cysteine, creating alanine in the process. This gene uses alternate in-frame translation initiation sites to generate mitochondrial forms and cytoplasmic/nuclear forms. Selection of the alternative initiation sites is determined by the cytosolic pH. The encoded proteins belong to the class-V family of pyridoxal phosphate-dependent aminotransferases. Alternatively spliced transcript variants have been described. [provided by RefSeq, Nov 2010] (NCBI Entrez Gene Database, 9054)

Increased expression (250):
IFI6, CASP2, ASNS, ISG15, HSPA1A, POSTN, XIC, LUM, CHAC1, TFF3, SAT1, NNMT, NT5E, SLC30A1, EIF5A, SLC7A11, SPP1, SLC1A1, TNFAIP6, RAP1GAP2, TCIM, RGS4, HMOX1, MICAL2, SWAP70,
PYCARD, IFI27, THBS2, DCLK1, ARHGEF2, PLEKHA5, RAMP1, RPS27L, CHST15, CDKN1A, ZMYM2, APOLD1, STC2, ISG20, LGALS3, TCL1A, MBOAT7, EIF2S3, DDIT3, SLC18A1, IRF7, LY96, UPP1, GADD45A, INHBA,
LAMC2, CRIP1, ATF4, FKBP11, IL1R2, HSPH1, MET, ZBED2, MYBPC1, HTATIP2, PLEKHM1, GDF15, SLC7A5, DDIT4, RELB, FIS1, ZHX2, SEL1L3, BTF3P11, SERPINA1, DYNLT3, BHLHE41, IFIT1, PHF11, CRELD2,
RCAN1, NPY1R, XBP1, ALOX5, ADAMTS1, COL1A2, TSPAN1, GPX1, TGFBI, MT1G, EGR1, COL3A1, TMEM176A, MKNK2, LEF1, PCK2, ASAH1, SLC67A1, OAS1, TRIB3, MAP1LC3B, USP32P2, S100A14, BIRC2, FKBP1B,
RAP1GAP, CEP57, IL1RN, RFTN1, TRIM22, SQSTM1, PARP8, GLRX, MAP3K7CL, PMAIP1, BEX4, OGT, TG, ATF3, TIPARP, ARHGAP29, ITGAM, GADD45B, CXCL8, SMURF2, MT1F, LTF, DENND2D, HSPA6, CTBP2,
F12, CD55, BAZ2B, PLA1A, CHIC2, ANKRD10, MYO1C, IFI44L, IFIT3, PARP12, OAS2, HAL, ARMCX6, CDK5RAP3, KLF2, FMOD, CAPN3, AKAP12, ALCAM, RSAD2, SSPN, NEAT1, YBX3, CTNNB1, IFRD1,
TMEM140, MDM2, KIAA0040, PICALM, GCLM, POLDIP2, CSRP1, WDR45, ITSN2, TP53BP2, H2BC5, PMEPA1, MRPS30, IGF2R, MID1IP1, CACNA1A, OSTF1, AMDHD2, SLC4A4, CNOT4, SDS, CERT1, WARS1, GULP1, PPP3R1,
HOOK2, GREM1, FRY, SLC7A1, SSR3, TIMP1, DEPP1, FXYD3, PHLDA2, IFT20, CDH6, SORBS2, TRIP6, TOM1L1, CHORDC1, TGFA, SST, NPAS3, IER5, OPHN1, TAC1, CRYAB, FHL2, BIK, SERPINA3,
ERG, TSC22D3, RBM34, H2AC6, ARMCX3, HBB, NARS1, NFE2, MCUR1, CANT1, PLK2, HLA-B, EFNB2, CCDC90B, RIGI, TNFRSF12A, ZNF395, LYZ, LAT2, BIRC3, OSBPL8, ETNK1, PROS1, XAF1, GSTK1,
FYN, S100A6, CEMIP, PLEKHB1, GARS1, DCT, HERC6, SNAP23, MX1, RABGAP1L, TMOD1, PPP1R15A, MBNL2, EPHA4, ARF3, PGGHG, PGAP6, NFU1, NPIPA1, TMEM176B, OAS3, HNRNPL, KDELR3, PSMB8, HLA-F

Decreased expression (250):
BAMBI, C7, ID1, RPS4Y1, LAPTM4B, KIF20A, PEG3, PBX1, SELENOP, CDC20, SFRP1, AOX1, CHKB, GSTA4, S100A9, COL4A3, SUPV3L1, PLK1, BIRC5, CHRDL1, NHERF1, MEIS1, S100A8, WT1, ELP1,
PTGER4, SQLE, FGFR3, FABP4, SLIT2, C1QB, ADH1B, GABRE, NR2F1, TCF21, DPYD, GLO1, FGG, CXCL13, DLK1, P3H2, CCNA2, MEIS2, ZNF185, HACD3, C1QA, TCFL5, PLTP, GAPDH, ANXA6,
CEP15, GSTM3, CXCL9, MFAP4, DCUN1D4, GPC3, TOX3, TRIP13, CLCA2, COL4A6, TOMM34, NHS, ELANE, RARRES2, PXMP2, LMNB2, ST6GAL1, DPYSL3, PITX1, NCAPD2, INAVA, IDH2, EFHD1, KANK2, EPHX1,
FGFR4, SLC2A4RG, TIMP3, DHCR24, NR2F2, BTG3, IMPA2, CCNF, VAV3, SRPX, EXPH5, CADPS2, H2AX, AUTS2, COL4A5, CEACAM6, SOWAHC, FHOD3, PTGER3, CLC, CD69, IGSF3, ARHGEF3, LIMCH1, FBXO21,
NDRG2, EFEMP1, RAD51C, EPB41L4B, SNRPB, CPVL, SDC1, UBE2C, NETO2, KDM1A, ICMT, LGALS13, FAM171A1, CALML3, CDKN1B, PSRC1, SRC, SFRP4, EDNRA, CSE1L, CD14, GAS1, CILP, PFKL, ACVR1B,
BNIP3, DUSP2, PRTN3, EXT1, NPTX2, DLGAP5, GNAS, AURKA, AK4, VPS72, KIFC1, ISOC1, GPSM2, OIP5, HLA-DQA1, CRYBG1, MAST2, NCOA6, ALB, GPX3, CHEK1, EIF1AY, GZMK, NEK2, SLC6A8,
AURKB, TGM2, F2R, FASTKD5, NEFH, MYO5C, CTSC, TSPAN6, IDI1, S100A2, HOPX, SPRED2, LYVE1, LGR4, MELK, POGLUT2, SPART, FLNA, PBX3, REEP1, CDH11, MYBL2, CDCA3, IGF1, KLHL21,
CES1, EMP2, NID1, AKR1B10, NCAPD3, NDNF, NT5DC2, ZDHHC13, TUBA4A, AOC3, NEBL, CRABP2, KDM5D, EMILIN1, SPC25, ZW10, CCL19, MEX3D, FBXL7, VSIG4, ANGPTL2, KRT5, EFNA5, RNF144A, TPX2,
HOXB2, SCPEP1, TK1, CD8A, OGN, HPGD, SEMA4D, ADGRL2, BUB1, RRM1, RNASE2, MYH11, ORC1, NDRG1, EPAS1, ENPP2, ALAD, DIDO1, SLC37A4, IFT52, SPTSSA, SPRY2, SELL, CORO1A, PER3,
GPD1L, HSD11B2, COL18A1, TMPO, DEFA4, PHACTR2, GAS2, RPN2, SPDL1, KIF4A, CETN2, NCAPG2, TSPAN5, CTNNAL1, RGS1, MS4A3, ENO1, KIF11, DNASE1L3, RHOBTB3, DEPDC1, B4GALT5, PROM1, GZMB, HJURP

Link: https://ncbi.nlm.nih.gov/gene/9054
